ICI-118551
Homo sapiens, Enrichr library LINCS L1000 Chem Pert Consensus Sigs

Set type: genes differentially expressed after treatment with a drug or compound
Resource: https://maayanlab.cloud/sigcom-lincs/#/Download

Up-regulated or higher (245):
A2M, ABCG1, ADH1B, ADORA2B, AGTR1, AIF1, AIM2, AKAP13, ALDH1A3, ALOX5AP, ANGPTL8, AQP3, ASCL1, ATF5, BATF3, BCAR3, BZW1, C1QA, C1QB, C1R, C1S, C2, C3AR1, CACNA2D2, CACYBP,
CALCRL, CANT1, CASP7, CAST, CAVIN3, CBFB, CBX1, CCDC86, CCL19, CD27, CD53, CD58, CD59, CD8A, CDK2AP1, CDK6, CEACAM5, CEACAM6, CFHR2, CH25H, CHAC1, CHI3L2, CHP1, CHRNA3, CHST7,
CLCA1, CLIC4, CLTC, CLU, CNOT7, COL3A1, COL4A1, COTL1, CREB3L1, CRYBG1, CXCL14, CYP1A1, CYP2A6, CYP51A1, DBN1, DDX3Y, DDX6, DHCR24, EDEM1, EIF1AY, EMP1, EPHA3, F12, FABP4, FABP5,
FBLN2, FBLN5, FBN2, FBXW2, FCGBP, FERMT2, FKBP9, FNBP1, FRZB, FST, FSTL1, FZD10, GALNT10, GCH1, GGH, GIMAP4, GIMAP6, GOLT1B, GSTA4, HDGFL3, HEY1, HLA-DQA1, HMGB3, HMGCS1, HMGCS2,
HPGD, ID1, IFI30, IGFBP2, IGFBP4, IKZF1, IL2RA, INHBA, INHBB, ISOC1, ITGB2, JAG1, JCHAIN, KCTD12, KDM5D, KHDRBS3, KRT13, KRT23, LAMP3, LAPTM4B, LAPTM5, LCK, LEF1, LPCAT1, LPP,
LPXN, LRRN3, MAGEA3, MAGEA6, MALL, MCOLN1, MCTP2, MEOX2, MET, MFAP2, MGAT2, MGLL, MID1, MMD, MMP12, MORF4L1, MOXD1, MRPS30, MTCL1, MUC2, MXRA5, MYO1B, NAT1, NGRN, NINJ2,
NNMT, NT5E, OSBPL10, OTULINL, PCDH9, PCNA, PCOLCE, PCSK1, PDGFD, PDIA3, PGAM1, PHLDA1, PI3, PIPOX, PKIA, PLA2G2A, PLS3, PMCH, PMP22, POSTN, PPARG, PPP2R5E, PRKAR2B, PRPF4, PTGES,
PTP4A2, PURA, RAB14, RAD21, RASGRP3, RBM34, RET, RFTN1, RGS1, RGS10, RNASE1, RPS4Y1, RTN2, RUNX3, S100A2, S100P, S1PR1, SAMSN1, SCD, SDS, SERPINE2, SFXN1, SH3BP4, SIKE1, SKP2,
SLA, SLAMF7, SLC20A1, SLC26A2, SMCO4, SNAI2, SPATS2L, SPINK4, SPINK5, SPRR2B, SQLE, SQOR, SRD5A1, ST3GAL5, STAB1, STK10, STK17A, SWAP70, SYNRG, SYT17, TFF3, TM2D3, TMED7, TMEM14A, TMEM158,
TMEM176A, TMEM176B, TOR1A, TRAF5, TRIAP1, TRIB2, TUBB, TUBB2A, TUBB2B, TXN, TYROBP, UGT2B17, USP6NL, USP7, USP9Y, XCL1, XYLT1, ZEB1, ZG16, ZNF586

Down-regulated or lower (248):
AACS ABHD17A ADAM10 ADAT1 ADD3 ADM AFP AHSG AIFM1 AKR1B10 AKR1C3 ALB ALCAM ALDH1A1 ALOX5 ANO10 ANXA3 APLP2 APOA1 APOA2 APOB AREG ATF3 ATP6V1D ATP9A
BAZ2B BCR BEX1 BHLHE41 BID BLNK BSCL2 BSG BST2 BTG2 CA11 CA2 CADPS2 CAP2 CBX7 CCDC92 CD9 CDC20 CHMP4A CITED2 CKB CLEC11A CNOT4 COL4A5 COL4A6
CORO1C CREB3L2 CRIP1 CRIP2 CRYAB CSF3R CSRP2 CST3 CSTA CTSV CX3CL1 CYP27B1 DDIT4 DENND4C DEPTOR DHRS2 DIO2 DIP2C DLK1 DPM3 DUSP2 ECHDC2 EGF EGR2 EGR3
EIF3G ELANE ESR1 FBXL5 FCHO1 FGB FGG FLNB FLRT3 FOSB FUT9 GALC GAS1 GJA1 GLA GOLGA8A GPC3 GPNMB GREB1 GSTM3 GSTP1 GULP1 HAUS4 HLF HOMER3
HOOK1 HOXC6 IDH2 IDH3B IFRD2 IMPA2 INPP5A IQGAP2 IRF1 IRS2 ITGA3 JUNB JUP KCNJ16 KDM3A KLF2 KLF6 KLF9 KLK5 KLK8 KRT7 KYNU LDLRAP1 LTF LY75
LYST LYZ MAST3 ME3 MED15 MEIS2 MGAM MKNK2 MMP1 MPO MS4A3 MT1E MT1F MT1G MT1H MT1HL1 MT1M MT1X MT2A MXI1 MYRF NAA16 NAV3 NBEA NCAM1
NEU1 NFKBIA NHERF1 NLRP2 NPY1R NR1H2 NRGN NUP85 NVL ODC1 OGT P4HTM PAN2 PAX6 PBLD PBX1 PDE8B PDGFC PDZK1IP1 PEBP1 PEG3 PFKP PHKA1 PIEZO1 PIK3IP1
PIM1 PIN1 PKIG PLEKHA1 PLXNB2 POLR2I PPM1H PPP1R15A PPP1R3C PPP3CA PRG2 PSD3 PSMB8 QPCT RAB40B RAP1GAP2 RCBTB1 REC8 RHOT1 RIOK3 RNH1 RNPS1 RPS5 RPS6KA2 RSRP1
S100A12 S100A8 SCG5 SCMH1 SEMA3C SERPINA1 SERPINB2 SFRP1 SGK1 SH3BGRL SH3YL1 SHTN1 SIK1 SIRT7 SLC16A4 SLC2A3 SLC39A4 SMC1A SNRPB SPART SRC SRSF11 ST18 STC2 STUB1
SULT1C2 TCEAL2 TM9SF3 TMSB15A TMT1A TPD52L1 TPD52L2 TRIM28 TSC22D3 TST TTLL7 TUBB6 TUFT1 UCHL1 UGDH VLDLR VNN1 VPS28 VPS51 WT1 YPEL5 ZC3H12A ZFYVE16
